Set: Osimertinib (mesylate)_NCI-H2347
Species: Homo sapiens
Database: Harmonizome dataset Tahoe Therapeutics Tahoe 100M Perturbation Atlas
Description: Osimertinib (mesylate) perturbation in NCI-H2347 cell line (Tahoe Therapeutics)
Set type: drug perturbation
Association: gene-drug perturbation associations by differential expression of gene following drug perturbation
Measurement: gene expression by RNA-seq

Increased expression (100):
- HSP90AB1 (heat shock protein 90 alpha family class B member 1)
- MYH9 (myosin heavy chain 9)
- HSP90B1 (heat shock protein 90 beta family member 1)
- NDRG1 (N-myc downstream regulated 1)
- HSP90AA1 (heat shock protein 90 alpha family class A member 1)
- EEF2 (eukaryotic translation elongation factor 2)
- TOP2A (DNA topoisomerase II alpha)
- NPM1 (nucleophosmin 1)
- LAMB3 (laminin subunit beta 3)
- PCBP2 (poly(rC) binding protein 2)
- APLP2 (amyloid beta precursor like protein 2)
- VEGFA (vascular endothelial growth factor A)
- ELL2 (elongation factor for RNA polymerase II 2)
- HNRNPA1 (heterogeneous nuclear ribonucleoprotein A1)
- MSN (moesin)
- TPM3 (tropomyosin 3)
- IGFBP3 (insulin like growth factor binding protein 3)
- CTSB (cathepsin B)
- CALR (calreticulin)
- DSPP (dentin sialophosphoprotein)
- FTH1 (ferritin heavy chain 1)
- FN1 (fibronectin 1)
- ERRFI1 (ERBB receptor feedback inhibitor 1)
- HNRNPH1 (heterogeneous nuclear ribonucleoprotein H1)
- CANX (calnexin)
- BHLHE40 (basic helix-loop-helix family member e40)
- ITGB1 (integrin subunit beta 1)
- LAMC2 (laminin subunit gamma 2)
- HSPA8 (heat shock protein family A (Hsp70) member 8)
- EIF4G2 (eukaryotic translation initiation factor 4 gamma 2)
- MAL2 (mal, T cell differentiation protein 2)
- HNRNPDL (heterogeneous nuclear ribonucleoprotein D like)
- CCNL1 (cyclin L1)
- BRD2 (bromodomain containing 2)
- ARRDC3 (arrestin domain containing 3)
- EEF1A1 (eukaryotic translation elongation factor 1 alpha 1)
- NAMPT (nicotinamide phosphoribosyltransferase)
- LDHA (lactate dehydrogenase A)
- MKI67 (marker of proliferation Ki-67)
- PPP1R15A (protein phosphatase 1 regulatory subunit 15A)
- FLNA (filamin A)
- HDGF (heparin binding growth factor)
- PRRC2C (proline rich coiled-coil 2C)
- BNIP3L (BCL2 interacting protein 3 like)
- SRRM2 (serine/arginine repetitive matrix 2)
- DNAJC5 (DnaJ heat shock protein family (Hsp40) member C5)
- KTN1 (kinectin 1)
- PLEC (plectin)
- UBA6 (ubiquitin like modifier activating enzyme 6)
- CTNNA1 (catenin alpha 1)
- CTNNB1 (catenin beta 1)
- NUP58 (nucleoporin 58)
- RPL3 (ribosomal protein L3)
- ANXA5 (annexin A5)
- SPTBN1 (spectrin beta, non-erythrocytic 1)
- SMC4 (structural maintenance of chromosomes 4)
- EIF5 (eukaryotic translation initiation factor 5)
- ENO2 (enolase 2)
- EZR (ezrin)
- LAMC1 (laminin subunit gamma 1)
- CKAP5 (cytoskeleton associated protein 5)
- RCOR1 (REST corepressor 1)
- SET (SET nuclear proto-oncogene)
- SREK1 (splicing regulatory glutamic acid and lysine rich protein 1)
- RPS3A (ribosomal protein S3A)
- TMBIM6 (transmembrane BAX inhibitor motif containing 6)
- MYL6 (myosin light chain 6)
- ACTR3 (actin related protein 3)
- KPNA2 (karyopherin subunit alpha 2)
- PNN (pinin, desmosome associated protein)
- PPARD (peroxisome proliferator activated receptor delta)
- PDIA6 (protein disulfide isomerase family A member 6)
- YWHAG (tyrosine 3-monooxygenase/tryptophan 5-monooxygenase activation protein gamma)
- MAP4K4 (mitogen-activated protein kinase kinase kinase kinase 4)
- SUPT5H (SPT5 homolog, DSIF elongation factor subunit)
- GBE1 (1,4-alpha-glucan branching enzyme 1)
- PCM1 (pericentriolar material 1)
- SPAG5 (sperm associated antigen 5)
- EIF4B (eukaryotic translation initiation factor 4B)
- ATP13A3 (ATPase 13A3)
- RNF145 (ring finger protein 145)
- HUWE1 (HECT, UBA and WWE domain containing E3 ubiquitin protein ligase 1)
- CCNY (cyclin Y)
- CLDN4 (claudin 4)
- PABPN1 (poly(A) binding protein nuclear 1)
- SFPQ (splicing factor proline and glutamine rich)
- TPX2 (TPX2 microtubule nucleation factor)
- DLGAP5 (DLG associated protein 5)
- TMSB4X (thymosin beta 4 X-linked)
- RBM39 (RNA binding motif protein 39)
- YWHAZ (tyrosine 3-monooxygenase/tryptophan 5-monooxygenase activation protein zeta)
- PPP4R1 (protein phosphatase 4 regulatory subunit 1)
- ANXA1 (annexin A1)
- PDIA3 (protein disulfide isomerase family A member 3)
- KDM3A (lysine demethylase 3A)
- SF3B1 (splicing factor 3b subunit 1)
- MCL1 (MCL1 apoptosis regulator, BCL2 family member)
- PLOD2 (procollagen-lysine,2-oxoglutarate 5-dioxygenase 2)
- RBM25 (RNA binding motif protein 25)
- USP9X (ubiquitin specific peptidase 9 X-linked)

Decreased expression (100):
- GAPDH (glyceraldehyde-3-phosphate dehydrogenase)
- ACTG1 (actin gamma 1)
- TPT1 (tumor protein, translationally-controlled 1)
- TMSB10 (thymosin beta 10)
- FTL (ferritin light chain)
- S100A6 (S100 calcium binding protein A6)
- PTMA (prothymosin alpha)
- TM4SF1 (transmembrane 4 L six family member 1)
- RPL34 (ribosomal protein L34)
- S100A10 (S100 calcium binding protein A10)
- LMO7 (LIM domain 7)
- RPLP1 (ribosomal protein lateral stalk subunit P1)
- FNDC3B (fibronectin type III domain containing 3B)
- ERBIN (erbb2 interacting protein)
- SAMD4A (sterile alpha motif domain containing 4A)
- GNAS (GNAS complex locus)
- RPL35A (ribosomal protein L35a)
- RPLP0 (ribosomal protein lateral stalk subunit P0)
- FBXO32 (F-box protein 32)
- LPP (LIM domain containing preferred translocation partner in lipoma)
- PARP14 (poly(ADP-ribose) polymerase family member 14)
- SQSTM1 (sequestosome 1)
- RPL8 (ribosomal protein L8)
- NPEPPS (aminopeptidase puromycin sensitive)
- CD2AP (CD2 associated protein)
- RPS8 (ribosomal protein S8)
- RPL32 (ribosomal protein L32)
- RPS24 (ribosomal protein S24)
- RPL23 (ribosomal protein L23)
- RPS23 (ribosomal protein S23)
- EXT1 (exostosin glycosyltransferase 1)
- AP3B1 (adaptor related protein complex 3 subunit beta 1)
- CCND1 (cyclin D1)
- ALCAM (activated leukocyte cell adhesion molecule)
- INPP4B (inositol polyphosphate-4-phosphatase type II B)
- RPL19 (ribosomal protein L19)
- IFI16 (interferon gamma inducible protein 16)
- CD55 (CD55 molecule (Cromer blood group))
- TMEM263 (transmembrane protein 263)
- ARID4B (AT-rich interaction domain 4B)
- ELF2 (E74 like ETS transcription factor 2)
- SLC38A1 (solute carrier family 38 member 1)
- RPL28 (ribosomal protein L28)
- KRT7 (keratin 7)
- ZBTB20 (zinc finger and BTB domain containing 20)
- RPS29 (ribosomal protein S29)
- RPS25 (ribosomal protein S25)
- KDM5B (lysine demethylase 5B)
- FGD4 (FYVE, RhoGEF and PH domain containing 4)
- ZSWIM6 (zinc finger SWIM-type containing 6)
- MAP3K13 (mitogen-activated protein kinase kinase kinase 13)
- UBE2H (ubiquitin conjugating enzyme E2 H)
- SCD (stearoyl-CoA desaturase)
- HSPB1 (heat shock protein family B (small) member 1)
- WSB1 (WD repeat and SOCS box containing 1)
- POTEF (POTE ankyrin domain family member F)
- RPL27A (ribosomal protein L27a)
- RPL30 (ribosomal protein L30)
- EPS8 (EGFR pathway substrate 8, signaling adaptor)
- TMEM123 (transmembrane protein 123)
- MARCHF6 (membrane associated ring-CH-type finger 6)
- FUT8 (fucosyltransferase 8)
- F3 (coagulation factor III, tissue factor)
- CSTB (cystatin B)
- RPS5 (ribosomal protein S5)
- PDLIM5 (PDZ and LIM domain 5)
- RPS6 (ribosomal protein S6)
- RPS21 (ribosomal protein S21)
- RASAL2 (RAS protein activator like 2)
- ISG15 (ISG15 ubiquitin like modifier)
- KRT19 (keratin 19)
- CAVIN1 (caveolae associated protein 1)
- ABL2 (ABL proto-oncogene 2, non-receptor tyrosine kinase)
- NF1 (neurofibromin 1)
- ASH1L (ASH1 like histone lysine methyltransferase)
- WASF2 (WASP family member 2)
- ATP1B1 (ATPase Na+/K+ transporting subunit beta 1)
- LY6E (lymphocyte antigen 6 family member E)
- ARF1 (ARF GTPase 1)
- LIMCH1 (LIM and calponin homology domains 1)
- ANKIB1 (ankyrin repeat and IBR domain containing 1)
- SMURF2 (SMAD specific E3 ubiquitin protein ligase 2)
- TANC2 (tetratricopeptide repeat, ankyrin repeat and coiled-coil containing 2)
- OGA (O-GlcNAcase)
- MEF2A (myocyte enhancer factor 2A)
- RPS20 (ribosomal protein S20)
- RPL12 (ribosomal protein L12)
- RAB1A (RAB1A, member RAS oncogene family)
- IFITM3 (interferon induced transmembrane protein 3)
- CD63 (CD63 molecule)
- RPL6 (ribosomal protein L6)
- SVIL (supervillin)
- ZC3HAV1 (zinc finger CCCH-type containing, antiviral 1)
- KCNQ5 (potassium voltage-gated channel subfamily Q member 5)
- RHOBTB3 (Rho related BTB domain containing 3)
- RPL9 (ribosomal protein L9)
- CTSD (cathepsin D)
- RPL37 (ribosomal protein L37)
- KMT2E (lysine methyltransferase 2E (inactive))
- DDX60L (DExD/H-box 60 like)
